Organism: Homo sapiens
Source: Enrichr library Diabetes Perturbations GEO 2022
Set type: genes differentially expressed in disease samples or models against controls
Resource: https://appyters.maayanlab.cloud/#/Gene_Expression_T2D_Signatures

Up-regulated or higher (133):
- ACKR4 (atypical chemokine receptor 4)
- ACSBG2 (acyl-CoA synthetase bubblegum family member 2)
- ADAMTS16 (ADAM metallopeptidase with thrombospondin type 1 motif 16)
- ADGRF3 (adhesion G protein-coupled receptor F3)
- AFM (afamin)
- AGR2 (anterior gradient 2, protein disulphide isomerase family member)
- AKR1D1 (aldo-keto reductase family 1 member D1)
- ANXA10 (annexin A10)
- APLN (apelin)
- APOBEC2 (apolipoprotein B mRNA editing enzyme catalytic subunit 2)
- AQP5 (aquaporin 5)
- ATP2A1 (ATPase sarcoplasmic/endoplasmic reticulum Ca2+ transporting 1)
- CCDC175 (coiled-coil domain containing 175)
- CCL22 (C-C motif chemokine ligand 22)
- CCL8 (C-C motif chemokine ligand 8)
- CD207 (CD207 molecule)
- CIMAP3 (ciliary microtubule associated protein 3)
- CLDN20 (claudin 20)
- CLDN8 (claudin 8)
- CNIH3 (cornichon family AMPA receptor auxiliary protein 3)
- CSN1S1 (casein alpha s1)
- CXCL5 (C-X-C motif chemokine ligand 5)
- CYP1A1 (cytochrome P450 family 1 subfamily A member 1)
- DCSTAMP (dendrocyte expressed seven transmembrane protein)
- DIO1 (iodothyronine deiodinase 1)
- DLX3 (distal-less homeobox 3)
- DNAJB7 (DnaJ heat shock protein family (Hsp40) member B7)
- DUOX2 (dual oxidase 2)
- E2F8 (E2F transcription factor 8)
- ECT2L (epithelial cell transforming 2 like)
- EID3 (EP300 interacting inhibitor of differentiation 3)
- ELF5 (E74 like ETS transcription factor 5)
- EPHB1 (EPH receptor B1)
- ERICH2 (glutamate rich 2)
- ERMN (ermin)
- ESCO2 (establishment of sister chromatid cohesion N-acetyltransferase 2)
- FGF17 (fibroblast growth factor 17)
- FGF18 (fibroblast growth factor 18)
- FOXN1 (forkhead box N1)
- FOXR1 (forkhead box R1)
- GADL1 (GAD like acidic amino acid decarboxylase 1)
- GCOM1 (GCOM1, MYZAP-POLR2M combined locus)
- GEMIN4 (gem nuclear organelle associated protein 4)
- GLOD5 (glyoxalase domain containing 5)
- GPR26 (G protein-coupled receptor 26)
- HK2 (hexokinase 2)
- HS3ST5 (heparan sulfate-glucosamine 3-sulfotransferase 5)
- HSH2D (hematopoietic SH2 domain containing)
- IFI44L (interferon induced protein 44 like)
- IGFBPL1 (insulin like growth factor binding protein like 1)
- IGLL1 (immunoglobulin lambda like polypeptide 1)
- IL17RB (interleukin 17 receptor B)
- IL4 (interleukin 4)
- ITGAD (integrin subunit alpha D)
- ITK (IL2 inducible T cell kinase)
- KCNJ13 (potassium inwardly rectifying channel subfamily J member 13)
- KISS1 (KiSS-1 metastasis suppressor)
- KRT20 (keratin 20)
- KRTAP13-1 (keratin associated protein 13-1)
- LACTBL1 (lactamase beta like 1)
- LGALS2 (galectin 2)
- LIPM (lipase family member M)
- LRP8 (LDL receptor related protein 8)
- LRRC31 (leucine rich repeat containing 31)
- LRRC38 (leucine rich repeat containing 38)
- LRRC63 (leucine rich repeat containing 63)
- MC5R (melanocortin 5 receptor)
- MGST2 (microsomal glutathione S-transferase 2)
- MKI67 (marker of proliferation Ki-67)
- MMP13 (matrix metallopeptidase 13)
- MMP7 (matrix metallopeptidase 7)
- MSMP (microseminoprotein, prostate associated)
- MXD3 (MAX dimerization protein 3)
- MYH7B (myosin heavy chain 7B)
- NOS2 (nitric oxide synthase 2)
- NPAS4 (neuronal PAS domain protein 4)
- NPW (neuropeptide W)
- NR1I2 (nuclear receptor subfamily 1 group I member 2)
- OLR1 (oxidized low density lipoprotein receptor 1)
- ONECUT1 (one cut homeobox 1)
- OSR2 (odd-skipped related transciption factor 2)
- OTOA (otoancorin)
- OTOS (otospiralin)
- OTP (orthopedia homeobox)
- PADI3 (peptidyl arginine deiminase 3)
- PBK (PDZ binding kinase)
- PITX3 (paired like homeodomain 3)
- PLCZ1 (phospholipase C zeta 1)
- PLEKHG4 (pleckstrin homology and RhoGEF domain containing G4)
- PPP1R27 (protein phosphatase 1 regulatory subunit 27)
- PRAMEF6 (PRAME family member 6)
- PRND (prion like protein doppel)
- PRODH2 (proline dehydrogenase 2)
- PRR32 (proline rich 32)
- PRSS1 (serine protease 1)
- PTF1A (pancreas associated transcription factor 1a)
- RAD51 (RAD51 recombinase)
- RAD51B (RAD51 paralog B)
- RBM44 (RNA binding motif protein 44)
- RBP2 (retinol binding protein 2)
- RHBG (Rh family B glycoprotein)
- RPH3A (rabphilin 3A)
- RPL3L (ribosomal protein L3 like)
- S100Z (S100 calcium binding protein Z)
- SERPINC1 (serpin family C member 1)
- SFTPC (surfactant protein C)
- SHC3 (SHC adaptor protein 3)
- SKA1 (spindle and kinetochore associated complex subunit 1)
- SLC10A5 (solute carrier family 10 member 5)
- SLC15A2 (solute carrier family 15 member 2)
- SLC22A13 (solute carrier family 22 member 13)
- SLC47A1 (solute carrier family 47 member 1)
- SLC6A13 (solute carrier family 6 member 13)
- SNAI3 (snail family transcriptional repressor 3)
- SPATA17 (spermatogenesis associated 17)
- SPATA4 (spermatogenesis associated 4)
- SPNS3 (SPNS lysolipid transporter 3, sphingosine-1-phosphate (putative))
- SPP2 (secreted phosphoprotein 2)
- STIL (STIL centriolar assembly protein)
- SULT6B1 (sulfotransferase family 6B member 1)
- SYCE1 (synaptonemal complex central element protein 1)
- SYCP1 (synaptonemal complex protein 1)
- TMEM210 (transmembrane protein 210)
- TMEM239 (transmembrane protein 239)
- TNFSF18 (TNF superfamily member 18)
- TNP2 (transition protein 2)
- TRPV6 (transient receptor potential cation channel subfamily V member 6)
- TSPAN10 (tetraspanin 10)
- UBAP1L (ubiquitin associated protein 1 like)
- UGT1A9 (UDP glucuronosyltransferase family 1 member A9)
- UPK3B (uroplakin 3B)
- ZGLP1 (zinc finger GATA like protein 1)
- ZP2 (zona pellucida glycoprotein 2)

Set: GSE156774 Plr-KO-BetaCells Mm Islet
Study: GSE156774
